Set: CRCGN012_HEPG2_24H:A05
Species: Homo sapiens
Database: Harmonizome dataset Carcinogenome Chemical Perturbation Carcinogenicity Signatures
Description: DMSO perturbation at 24 h in HEPG2 (Carcinogenome)
Set type: small molecule perturbation
Association: gene-small molecule perturbation associations by differential expression of gene following small molecule perturbation
Measurement: gene expression by L1000 assay

Increased expression (70):
- CHMP6 (charged multivesicular body protein 6)
- CAPN1 (calpain 1)
- INPP4B (inositol polyphosphate-4-phosphatase type II B)
- UBQLN2 (ubiquilin 2)
- BTK (Bruton tyrosine kinase)
- E2F2 (E2F transcription factor 2)
- SMIM40 (small integral membrane protein 40)
- DYRK3 (dual specificity tyrosine phosphorylation regulated kinase 3)
- WDR7 (WD repeat domain 7)
- ST3GAL5 (ST3 beta-galactoside alpha-2,3-sialyltransferase 5)
- PPARG (peroxisome proliferator activated receptor gamma)
- LCN2 (lipocalin 2)
- ABCC5 (ATP binding cassette subfamily C member 5)
- SMARCD2 (SWI/SNF related BAF chromatin remodeling complex subunit D2)
- CXCR4 (C-X-C motif chemokine receptor 4)
- PCDHB11 (protocadherin beta 11)
- NT5DC2 (5'-nucleotidase domain containing 2)
- PPP1R13B (protein phosphatase 1 regulatory subunit 13B)
- EZH2 (enhancer of zeste 2 polycomb repressive complex 2 subunit)
- CCDC86 (coiled-coil domain containing 86)
- PCNA (proliferating cell nuclear antigen)
- SLC75A1 (solute carrier family 75 member 1)
- MZB1 (marginal zone B and B1 cell specific protein)
- NCF4 (neutrophil cytosolic factor 4)
- TBC1D31 (TBC1 domain family member 31)
- MYBL2 (MYB proto-oncogene like 2)
- TNFRSF17 (TNF receptor superfamily member 17)
- INTS3 (integrator complex subunit 3)
- TIAM1 (TIAM Rac1 associated GEF 1)
- GPATCH8 (G-patch domain containing 8)
- CREG1 (cellular repressor of E1A stimulated genes 1)
- CELF2 (CUGBP Elav-like family member 2)
- DMAP1 (DNA methyltransferase 1 associated protein 1)
- PLSCR1 (phospholipid scramblase 1)
- DNMT3A (DNA methyltransferase 3 alpha)
- CSF2RB (colony stimulating factor 2 receptor subunit beta)
- NMU (neuromedin U)
- FZD1 (frizzled class receptor 1)
- POLG2 (DNA polymerase gamma 2, accessory subunit)
- SLAMF7 (SLAM family member 7)
- CENPU (centromere protein U)
- AKT1 (AKT serine/threonine kinase 1)
- ZBED2 (zinc finger BED-type containing 2)
- GATA1 (GATA binding protein 1)
- POU2AF1 (POU class 2 homeobox associating factor 1)
- CASP10 (caspase 10)
- PADI3 (peptidyl arginine deiminase 3)
- ACYP1 (acylphosphatase 1)
- PPP1R14D (protein phosphatase 1 regulatory inhibitor subunit 14D)
- CD19 (CD19 molecule)
- EXTL2 (exostosin like glycosyltransferase 2)
- LIAS (lipoic acid synthetase)
- HSD17B8 (hydroxysteroid 17-beta dehydrogenase 8)
- STK25 (serine/threonine kinase 25)
- TCL1A (TCL1 family AKT coactivator A)
- APBA3 (amyloid beta precursor protein binding family A member 3)
- ADH5 (alcohol dehydrogenase 5 (class III), chi polypeptide)
- ETV7 (ETS variant transcription factor 7)
- ICAM4 (intercellular adhesion molecule 4 (Landsteiner-Wiener blood group))
- CRTAM (cytotoxic and regulatory T cell molecule)
- CYTIP (cytohesin 1 interacting protein)
- CENPX (centromere protein X)
- BANK1 (B cell scaffold protein with ankyrin repeats 1)
- ZNF282 (zinc finger protein 282)
- CDK6 (cyclin dependent kinase 6)
- MAP3K4 (mitogen-activated protein kinase kinase kinase 4)
- ZNF692 (zinc finger protein 692)
- ANKRD10 (ankyrin repeat domain 10)
- GABRA6 (gamma-aminobutyric acid type A receptor subunit alpha6)
- MFHAS1 (multifunctional ROCO family signaling regulator 1)

Decreased expression (51):
CAB39, CNDP2, ARID5B, KDM3A, LDHD, VAT1, SCAND1, CASP7, PCCB, SLC35F2, VDAC1, TM9SF3, GNAS, OXA1L, ZW10, CTSD, EAPP, CRYZ, TMBIM6, NUP93, GLOD4, LSM6, SQOR, DUSP11, XPNPEP1,
PRPF4, HIF1A, MPC1, NGRN, PRCP, CIB1, ACOT8, DYNLT3, PRRG1, SCML1, GYG1, LAGE3, F8A2, GABARAP, GOLT1B, AHCY, SUPV3L1, DECR1, SAR1B, ADAMTSL3, TRPS1, SHC3, GOLT1A, DHX38, CDKN1B,
QARS1
